Gene set: GSE73036 FatDiet Day5 Mm Chip SkeleMuscle
Species: Homo sapiens
Database: Enrichr library Diabetes Perturbations GEO 2022
Study: GSE73036
Set type: genes differentially expressed in disease samples or models against controls
Resource: https://appyters.maayanlab.cloud/#/Gene_Expression_T2D_Signatures

Down-regulated or lower (193):
CEP68, LIMS1, FBN1, PDE8B, DNM2, LMAN1, SBNO2, SLC25A30, ZFYVE1, EVL, NCAPD3, KPNA3, GPBP1, BHMT2, ATXN7L3B, JAK1, SFI1, ERRFI1, THBS1, ANKRD1, TOP2B, TLK1, ITGB6, CPLX2, COX10,
ADAMTS1, DCLRE1B, BTG2, AQR, SAA1, ZBTB3, GNGT1, TXNRD1, MSN, TECPR1, CTNNB1, RHOBTB3, WNT5B, ADAM10, YWHAG, MAFB, ACER3, VCL, ZG16, FOXH1, WNT6, ASB15, MEDAG, OPA1, RRAGD,
FBXL3, WDFY1, RNF14, SMOC2, PTAFR, FZD4, BMP1, KDM7A, IRF2BP2, HERC2, SLU7, VCAN, IER2, DPP8, RUNX1T1, TFRC, SON, IDE, TFAP2C, LIN7C, CNOT7, SLC1A4, PSME3, API5, KPNA1,
TLR4, STK32A, GLE1, UBE3A, ENAH, HSPB7, APP, RRAD, ACAA2, IER5, COL11A1, COL1A1, DHX9, PFKFB2, SERPINE1, OTUD1, ATF3, MYBPC1, ASB18, MTUS1, KTN1, TCP11X2, MORN3, ASPN, MSS51,
BPIFB1, CDC42, SAA2, PPM1B, FRZB, BDH1, CLPS, DUSP1, SERINC3, TPP2, ADM, COL1A2, ABCB7, TMOD3, DAAM2, CWF19L1, CACNA2D1, DNM1L, TPPP3, TMEM252, LMOD2, CD40, TTF1, STX6, TTC9C,
STAG1, RMDN1, RNF125, CPD, ATL2, ARHGAP12, TSPAN31, ZFP3, SLMAP, RABL6, REEP2, TBC1D1, SYNC, ANKRA2, KLC1, BMPR1B, SERINC1, BECN1, PSRC1, NOL9, PALD1, RAB20, FAM120A, HIPK3, SDCCAG8,
DNAJB4, NABP1, TTLL7, TRMT2A, SOCS3, LEFTY2, CCND2, CREBBP, RBFOX3, SOX4, KAT2B, XIRP1, NECTIN3, IBTK, NR3C1, HTR1D, BMF, SLC52A2, ATP2A2, APOLD1, KIF22, RGS5, CDH13, FIBCD1, MYH7,
FOS, CEP128, NID2, EGR1, TSPAN6, PCMTD1, DNAJC21, KNG1, PCSK2, GPCPD1, GPAM, ZFAND5, NRIP1, FAM221B, SND1, CRYL1, SDHAF3, ATP10A
